Dapagliflozin ((2S)-1,2-propanediol, hydrate)_AN3 CA
Homo sapiens, Harmonizome dataset Tahoe Therapeutics Tahoe 100M Perturbation Atlas

Dapagliflozin ((2S)-1,2-propanediol, hydrate) perturbation in AN3 CA cell line (Tahoe Therapeutics)

Set type: drug perturbation
Association: gene-drug perturbation associations by differential expression of gene following drug perturbation
Measurement: gene expression by RNA-seq

Increased expression (100):
PRKG1 USP9X TRIO ZFAND3 MED13L SSBP2 NCOR2 HSPA1B RNF130 KDM6A LPP SCD MACF1 RAD51B ZEB1 DENND1A RPS18 PTK2 NCOA3 SPTBN1 PICALM APP MGP HSP90AB1 AHNAK
FNDC3B TFG YWHAE HNRNPA1 KIF1A PUM2 DNAJB6 RBFOX2 CCNY QKI RAP1B LOXL2 SLC2A3 MARCHF6 PCBP2 EIF4H HSPB1 COL1A2 ACSL3 HIF1A MSRA TM9SF2 CD164 MYOF EEF1G
FN1 ANKRD11 CASC3 TSHZ2 YWHAZ UBA1 MMAB MEMO1 KMT2C CREBRF FMNL2 SLC25A36 ANP32A UBE2O SLC16A1 RNF145 GMDS XPO6 SGMS1 RBM26 SYNCRIP GSE1 CCNL1 TPK1 RPS6KA3
PLS3 HSPH1 SLC35F5 ILRUN LRPPRC DGKD MBD5 CHSY1 RPL3 ADD1 ERI3 RREB1 NUMA1 BRWD3 IST1 ABI1 TRAF3 INHBA AFF4 TOMM20 SEC23A MAST2 HNRNPH1 TIPARP BTAF1

Decreased expression (100):
GAPDH MEST VIM MT2A PDE4D HSP90B1 PABPC1 RPS2 RPS6 CENPF TOP2A TBL1XR1 SBF2 PTMA HMGB2 MKI67 CENPE KMT2E SMARCC1 RPS8 ACTG1 PHIP RPLP1 PCM1 RPL7
RBM25 PRRC2C TAOK1 RPS23 MALSU1 NAP1L1 IER3 RPS19 RPL34 RPLP2 RPS3 NUCKS1 FBXL7 ASPM RPL11 AKAP9 TPT1 RACK1 KHDRBS1 BPTF SEPTIN11 HNRNPA2B1 ANKRD17 RPL36 DOCK3
RPS12 RPL7A PAPOLA FER SEPTIN7 RPLP0 VCL SMAP1 FTL BCOR CHD9 HNRNPU VPS13B TSC22D2 TAF1D ARHGAP21 S100A9 ERC2 BNIP3 RPL19 DCAF7 MAP1B HERC4 PCDH7 NIPBL
RPL37 SMC3 CCNI CLTC RPS15 USP34 CANX RPL8 EIF5B SOX4 RPL28 ID2 DCBLD2 NCOR1 LRCH3 DCP2 HSPA9 EIF3A CEP192 RPS24 P4HA1 OGA CPLANE1 RPL13A TMSB10
